Organism: Homo sapiens
Source: Enrichr library LINCS L1000 Chem Pert
Set type: genes differentially expressed after treatment with a drug or compound
Resource: https://clue.io/

Up-regulated or higher (123):
- COPS8 (COP9 signalosome subunit 8)
- MAPKBP1 (mitogen-activated protein kinase binding protein 1)
- CXCR5 (C-X-C motif chemokine receptor 5)
- ITCH (itchy E3 ubiquitin protein ligase)
- HMBS (hydroxymethylbilane synthase)
- HEATR1 (HEAT repeat containing 1)
- EPHX2 (epoxide hydrolase 2)
- LSM14A (LSM14A mRNA processing body assembly factor)
- GRK4 (G protein-coupled receptor kinase 4)
- OR10J1 (olfactory receptor family 10 subfamily J member 1)
- CMAS (cytidine monophosphate N-acetylneuraminic acid synthetase)
- LLPH (LLP homolog, long-term synaptic facilitation factor)
- ADRA2C (adrenoceptor alpha 2C)
- DEGS1 (delta 4-desaturase, sphingolipid 1)
- TBC1D1 (TBC1 domain family member 1)
- PTPN21 (protein tyrosine phosphatase non-receptor type 21)
- IKBKE (inhibitor of nuclear factor kappa B kinase subunit epsilon)
- ETF1 (eukaryotic translation termination factor 1)
- RENBP (renin binding protein)
- FN1 (fibronectin 1)
- NRF1 (nuclear respiratory factor 1)
- PTMA (prothymosin alpha)
- DTNA (dystrobrevin alpha)
- IDUA (alpha-L-iduronidase)
- ILK (integrin linked kinase)
- LRPAP1 (LDL receptor related protein associated protein 1)
- PRAMEF11 (PRAME family member 11)
- CNOT1 (CCR4-NOT transcription complex subunit 1)
- ZNF329 (zinc finger protein 329)
- LAMA2 (laminin subunit alpha 2)
- UCP3 (uncoupling protein 3)
- DDX31 (DEAD-box helicase 31)
- CDH6 (cadherin 6)
- NUDT21 (nudix hydrolase 21)
- HSPG2 (heparan sulfate proteoglycan 2)
- PEX5 (peroxisomal biogenesis factor 5)
- KIR3DL1 (killer cell immunoglobulin like receptor, three Ig domains and long cytoplasmic tail 1)
- ATP6V0A1 (ATPase H+ transporting V0 subunit a1)
- DKFZP434A062 (uncharacterized LOC26102)
- KIF5B (kinesin family member 5B)
- HOXB8 (homeobox B8)
- IL17RC (interleukin 17 receptor C)
- ADRB3 (adrenoceptor beta 3)
- KCNA10 (potassium voltage-gated channel subfamily A member 10)
- DOCK6 (dedicator of cytokinesis 6)
- NEU2 (neuraminidase 2)
- ENDOU (endonuclease, poly(U) specific)
- FERMT2 (FERM domain containing kindlin 2)
- KCNAB1 (potassium voltage-gated channel subfamily A regulatory beta subunit 1)
- C6orf62 (chromosome 6 open reading frame 62)
- ARHGAP28 (Rho GTPase activating protein 28)
- SLC26A1 (solute carrier family 26 member 1)
- HDGFL3 (HDGF like 3)
- IDS (iduronate 2-sulfatase)
- KCNA5 (potassium voltage-gated channel subfamily A member 5)
- MPP3 (MAGUK p55 scaffold protein 3)
- ALOX5AP (arachidonate 5-lipoxygenase activating protein)
- HUNK (hormonally up-regulated Neu-associated kinase)
- KCNQ1DN (KCNQ1 downstream neighbor)
- NOP14-AS1 (NOP14 antisense RNA 1)
- LAMB4 (laminin subunit beta 4)
- TCF3 (transcription factor 3)
- IGFBP1 (insulin like growth factor binding protein 1)
- HLF (HLF transcription factor, PAR bZIP family member)
- ATP2B3 (ATPase plasma membrane Ca2+ transporting 3)
- IGSF9B (immunoglobulin superfamily member 9B)
- ZNF16 (zinc finger protein 16)
- IQGAP1 (IQ motif containing GTPase activating protein 1)
- TMT1A (thiol methyltransferase 1A)
- NPHP4 (nephrocystin 4)
- CCND3 (cyclin D3)
- DNAH6 (dynein axonemal heavy chain 6)
- NPRL3 (NPR3 like, GATOR1 complex subunit)
- PGRMC1 (progesterone receptor membrane component 1)
- NABP1 (nucleic acid binding protein 1)
- OPRM1 (opioid receptor mu 1)
- EIF3M (eukaryotic translation initiation factor 3 subunit M)
- BMP3 (bone morphogenetic protein 3)
- TM4SF1 (transmembrane 4 L six family member 1)
- AGER (advanced glycosylation end-product specific receptor)
- TRAPPC11 (trafficking protein particle complex subunit 11)
- RASGRF1 (Ras protein specific guanine nucleotide releasing factor 1)
- HSPH1 (heat shock protein family H (Hsp110) member 1)
- ITGA4 (integrin subunit alpha 4)
- HLTF (helicase like transcription factor)
- NOX1 (NADPH oxidase 1)
- HAVCR1 (hepatitis A virus cellular receptor 1)
- ICAM1 (intercellular adhesion molecule 1)
- CD84 (CD84 molecule)
- PREPL (prolyl endopeptidase like)
- NRXN2 (neurexin 2)
- DLEC1 (DLEC1 cilia and flagella associated protein)
- ZBTB38 (zinc finger and BTB domain containing 38)
- TAF4 (TATA-box binding protein associated factor 4)
- ATP2A3 (ATPase sarcoplasmic/endoplasmic reticulum Ca2+ transporting 3)
- NR4A2 (nuclear receptor subfamily 4 group A member 2)
- NR0B2 (nuclear receptor subfamily 0 group B member 2)
- MARS1 (methionyl-tRNA synthetase 1)
- AFF1 (ALF transcription elongation factor 1)
- ACO2 (aconitase 2)
- HUS1 (HUS1 checkpoint clamp component)
- MELK (maternal embryonic leucine zipper kinase)
- ARRB2 (arrestin beta 2)
- CCHCR1 (coiled-coil alpha-helical rod protein 1)
- BCKDK (branched chain keto acid dehydrogenase kinase)
- GABRQ (gamma-aminobutyric acid type A receptor subunit theta)
- CERS4 (ceramide synthase 4)
- TFDP2 (transcription factor Dp-2)
- GAPDH (glyceraldehyde-3-phosphate dehydrogenase)
- CAPG (capping actin protein, gelsolin like)
- NPAS2 (neuronal PAS domain protein 2)
- ARMC6 (armadillo repeat containing 6)
- LPCAT4 (lysophosphatidylcholine acyltransferase 4)
- IL12A (interleukin 12A)
- KRIT1 (KRIT1 ankyrin repeat containing)
- PROM1 (prominin 1)
- COPS7B (COP9 signalosome subunit 7B)
- ITGA2B (integrin subunit alpha 2b)
- SYNRG (synergin gamma)
- NR0B1 (nuclear receptor subfamily 0 group B member 1)
- IFT81 (intraflagellar transport 81)
- HEXB (hexosaminidase subunit beta)
- SNHG32 (small nucleolar RNA host gene 32)

Down-regulated or lower (91):
- BAD (BCL2 associated agonist of cell death)
- EPB41L1 (erythrocyte membrane protein band 4.1 like 1)
- PBX1 (PBX homeobox 1)
- APPBP2 (amyloid beta precursor protein binding protein 2)
- DIAPH3 (diaphanous related formin 3)
- SLITRK2 (SLIT and NTRK like family member 2)
- LYRM9 (LYR motif containing 9)
- IL1B (interleukin 1 beta)
- FOXO4 (forkhead box O4)
- DDR1 (discoidin domain receptor tyrosine kinase 1)
- CEP57 (centrosomal protein 57)
- PRG4 (proteoglycan 4)
- BTN3A2 (butyrophilin subfamily 3 member A2)
- NRAS (NRAS proto-oncogene, GTPase)
- EGR1 (early growth response 1)
- ETAA1 (ETAA1 activator of ATR kinase)
- OSGIN1 (oxidative stress induced growth inhibitor 1)
- CTBP2 (C-terminal binding protein 2)
- IPO13 (importin 13)
- KAT7 (lysine acetyltransferase 7)
- MAMLD1 (mastermind like domain containing 1)
- CDK10 (cyclin dependent kinase 10)
- ADO (2-aminoethanethiol dioxygenase)
- DCT (dopachrome tautomerase)
- FEV (FEV transcription factor, ETS family member)
- TMEM230 (transmembrane protein 230)
- EGR4 (early growth response 4)
- ESYT1 (extended synaptotagmin 1)
- ALG12 (ALG12 alpha-1,6-mannosyltransferase)
- CREBZF (CREB/ATF bZIP transcription factor)
- DCTN4 (dynactin subunit 4)
- COG7 (component of oligomeric golgi complex 7)
- PRY (PTPN13 like Y-linked)
- PRR15L (proline rich 15 like)
- CALM1 (calmodulin 1)
- ACTG1 (actin gamma 1)
- DMXL2 (Dmx like 2)
- ZNF821 (zinc finger protein 821)
- CEP164 (centrosomal protein 164)
- NR1I2 (nuclear receptor subfamily 1 group I member 2)
- PPP1R17 (protein phosphatase 1 regulatory subunit 17)
- ELK4 (ETS transcription factor ELK4)
- CDC42BPA (CDC42 binding protein kinase alpha)
- FAM13A (family with sequence similarity 13 member A)
- GPX1 (glutathione peroxidase 1)
- TNFRSF4 (TNF receptor superfamily member 4)
- DNAI1 (dynein axonemal intermediate chain 1)
- SESN1 (sestrin 1)
- FKBP2 (FKBP prolyl isomerase 2)
- NPRL2 (NPR2 like, GATOR1 complex subunit)
- CAMSAP2 (calmodulin regulated spectrin associated protein family member 2)
- DBI (diazepam binding inhibitor, acyl-CoA binding protein)
- CCL13 (C-C motif chemokine ligand 13)
- CX3CR1 (C-X3-C motif chemokine receptor 1)
- CEP85 (centrosomal protein 85)
- DENND2A (DENN domain containing 2A)
- DDX3X (DEAD-box helicase 3 X-linked)
- PCM1 (pericentriolar material 1)
- DDAH2 (DDAH family member 2, ADMA-independent)
- CYP39A1 (cytochrome P450 family 39 subfamily A member 1)
- DSP (desmoplakin)
- KHDRBS3 (KH RNA binding domain containing, signal transduction associated 3)
- DLG5 (discs large MAGUK scaffold protein 5)
- TRIB1 (tribbles pseudokinase 1)
- PSMA7 (proteasome 20S subunit alpha 7)
- YWHAQ (tyrosine 3-monooxygenase/tryptophan 5-monooxygenase activation protein theta)
- SLC35A1 (solute carrier family 35 member A1)
- UBR5 (ubiquitin protein ligase E3 component n-recognin 5)
- WASHC4 (WASH complex subunit 4)
- CYP2C9 (cytochrome P450 family 2 subfamily C member 9)
- RC3H2 (ring finger and CCCH-type domains 2)
- ELAVL1 (ELAV like RNA binding protein 1)
- HSPA1A (heat shock protein family A (Hsp70) member 1A)
- ECEL1 (endothelin converting enzyme like 1)
- ASGR2 (asialoglycoprotein receptor 2)
- H3C11 (H3 clustered histone 11)
- ARTN (artemin)
- PAQR5 (progestin and adipoQ receptor family member 5)
- EGFR (epidermal growth factor receptor)
- CPNE6 (copine 6)
- VPS28 (VPS28 subunit of ESCRT-I)
- CDH17 (cadherin 17)
- NFKBIE (NFKB inhibitor epsilon)
- GUSBP11 (GUSB pseudogene 11)
- INPP5D (inositol polyphosphate-5-phosphatase D)
- CPT2 (carnitine palmitoyltransferase 2)
- DNAJC16 (DnaJ heat shock protein family (Hsp40) member C16)
- CRYZ (crystallin zeta)
- APMAP (adipocyte plasma membrane associated protein)
- CCDC28B (coiled-coil domain containing 28B)
- CCR1 (C-C motif chemokine receptor 1)

Gene list: CPC008 A549 6H-ncgc00242296-02-10.0
